Organism: Rattus norvegicus
Source: Enrichr library Drug Perturbations from GEO 2014
Set type: genes differentially expressed after treatment with a drug or compound
Resource: http://www.ncbi.nlm.nih.gov/geo/

Up-regulated or higher (169):
Actb, Adcy2, AI007824, AI014135, Akr1a1, Aldoa, Aldoc, Aplp2, App, Atp1a1, Atp1a3, Atp1b1, Atp2a2, Atp2b2, Atp5pd, Atp6v0a1, Atp6v0c, Bcat1, Bin1, Bsg, Calm1, Camk2n1, Cap2, Capns1, Cck,
Cdc37, Cfl1, Chn1, Ckb, Ckmt1, Copz1, Cox4i1, Cox6a1, Cox8a, Mcpt1, Crip2, Cryab, Csnk2b, Cst3, Ctxn1, Cx3cl1, Cyc1, Dynll1, Dynlrb1, Eef1a2, Eef2, Eif4a2, Elavl4, Eno1, Eno2,
Enpp2, Faim2, Fau, Gabbr2, Gapdh, Gas7, Git1, Glul, Gnas, Gnb1, Gpx4, Hba-a2, Hbb-b1, Hivep2, Ina, Klc1, Ldha, Ldhb, Hbbl1, LOC100361879, LOC681517, Iqsec1, M13100, Map1a,
Map1lc3a, Mapt, Mbp, Mdh1, Mdh2, Mfge8, Mgst3, mt-Co1, mt-Co3, mt-Nd1, mt-Nd2, mt-Nd4, Mt2, Myl6b, Ndrg4, Ndufa8, Ndufb2, Ndufb8, Ndufb9, Nefl, Nell2, Ngfr, Nptn, Nrgn, Nucb1,
Oaz1, Olfm1, Pabpc4, Pgam1, Pkm, Plekhm2, Plp1, Ppia, Ppp1ca, Prkar1b, Prkcb, Psap, Psmb4, Psmb5, Ptms, Rab3a, Rara, RC_AA859536_AT, RC_AA874848_S_AT, Rpl11, Rpl18a, Rpl22, Rpl32-ps3, Rpl36, Rpl9,
Rplp0, Rps10, Rps14, Rps15, Rps16, Rps21, Rps26, Rps3, Rps3a, Rps4x, Rps7, Rps9, S68944, Selenow, Slc25a3, Slc25a5, Slc8a1, Snap25, Snrpn, Sptbn2, Sst, Stk39, Stmn1, Stx1a, Stxbp1,
Sv2b, Syn1, Tagln3, Tf, Thra, Tmsb4x, Tom1l2, Tpi1, Ttr, Tuba1b, Tuba4a, Tubb5, Uba52, Ubc, Uchl1, Uqcr11, Vamp2, Vsnl1, Ywhah, Ywhaz

Down-regulated or lower (131):
- Rpl17-ps1 (ribosomal protein L17, pseudogene 1)
- AA848218_AT
- Psat1 (phosphoserine aminotransferase 1)
- Junb (JunB proto-oncogene, AP-1 transcription factor subunit)
- Ddx3x (DEAD-box helicase 3, X-linked)
- Map1lc3b (microtubule-associated protein 1 light chain 3 beta)
- Nr4a1 (nuclear receptor subfamily 4, group A, member 1)
- AA892394
- Arc (activity-regulated cytoskeleton-associated protein)
- Rab10 (RAB10, member RAS oncogene family)
- Penk (proenkephalin)
- Hspa1b (heat shock protein family A (Hsp70) member 1B)
- Rheb (Ras homolog, mTORC1 binding)
- Prnp (prion protein)
- Rpl21 (ribosomal protein L21)
- RC_AA818025_G_AT
- Mt1a (metallothionein 1a)
- Gaa (alpha glucosidase)
- Tpt1 (tumor protein, translationally-controlled 1)
- Cpe (carboxypeptidase E)
- Plat (plasminogen activator, tissue type)
- Rps6 (ribosomal protein S6)
- Rpl8 (ribosomal protein L8)
- Mt3 (metallothionein 3)
- Mapk14 (mitogen activated protein kinase 14)
- Ndufa3 (NADH:ubiquinone oxidoreductase subunit A3)
- Flot1 (flotillin 1)
- Hspd1 (heat shock protein family D (Hsp60) member 1)
- Gfap (glial fibrillary acidic protein)
- Hspa1a (heat shock protein family A (Hsp70) member 1A)
- Srsf2 (serine and arginine rich splicing factor 2)
- Insig1 (insulin induced gene 1)
- Hspb1 (heat shock protein family B (small) member 1)
- LOC100363434
- Spock2 (SPARC/osteonectin, cwcv and kazal like domains proteoglycan 2)
- Cd81 (Cd81 molecule)
- Ndufs5 (NADH:ubiquinone oxidoreductase subunit S5)
- mt-Atp6 (ATP synthase 6, mitochondrial)
- Nedd8 (NEDD8 ubiquitin like modifier)
- Eif4h (eukaryotic translation initiation factor 4H)
- Rab11b (RAB11B, member RAS oncogene family)
- Rpl5 (ribosomal protein L5)
- AA799804
- Napa (NSF attachment protein alpha)
- Atp5if1 (ATP synthase inhibitory factor subunit 1)
- Apoe (apolipoprotein E)
- Gnai2 (G protein subunit alpha i2)
- Egr4 (early growth response 4)
- Sod1 (superoxide dismutase 1)
- Evl (Enah/Vasp-like)
- Rps29 (ribosomal protein S29)
- AA893493
- Rpl23 (ribosomal protein L23)
- Tomm20 (translocase of outer mitochondrial membrane 20)
- Zmym3 (zinc finger MYM-type containing 3)
- Ndrg2 (NDRG family member 2)
- Rpl27a (ribosomal protein L27A)
- Fos (Fos proto-oncogene, AP-1 transcription factor subunit)
- Atp5po (ATP synthase peripheral stalk subunit OSCP)
- Ywhag (tyrosine 3-monooxygenase/tryptophan 5-monooxygenase activation protein, gamma)
- Dnajb1 (DnaJ heat shock protein family (Hsp40) member B1)
- Bex3 (brain expressed X-linked 3)
- Gsk3a (glycogen synthase kinase 3 alpha)
- Prdx6 (peroxiredoxin 6)
- Ptprs (protein tyrosine phosphatase, receptor type, S)
- Btg2 (BTG anti-proliferation factor 2)
- Rpl27 (ribosomal protein L27)
- Ylpm1 (YLP motif containing 1)
- Basp1 (brain abundant, membrane attached signal protein 1)
- Ptpn5 (protein tyrosine phosphatase, non-receptor type 5)
- Ubb (ubiquitin B)
- Litaf (lipopolysaccharide-induced TNF factor)
- S79304_S_AT
- Ybx1 (Y box binding protein 1)
- Oxt (oxytocin/neurophysin I prepropeptide)
- Srsf5 (serine and arginine rich splicing factor 5)
- mt-Co2 (cytochrome c oxidase II, mitochondrial)
- Cltc (clathrin heavy chain)
- Egr1 (early growth response 1)
- Hspa8 (heat shock protein family A (Hsp70) member 8)
- Mobp (myelin-associated oligodendrocyte basic protein)
- Rpl19 (ribosomal protein L19)
- Hadha (hydroxyacyl-CoA dehydrogenase trifunctional multienzyme complex subunit alpha)
- H33656
- Slc3a2 (solute carrier family 3 member 2)
- Cited2 (Cbp/p300 interacting transactivator with ED-rich tail 2)
- D83349
- Hspa5 (heat shock protein family A (Hsp70) member 5)
- Nptx2 (neuronal pentraxin 2)
- Rps2-ps44 (ribosomal protein S2, pseudogene 44)
- Psma6 (proteasome 20S subunit alpha 6)
- Ptprn (protein tyrosine phosphatase, receptor type, N)
- Itih3 (inter-alpha trypsin inhibitor, heavy chain 3)
- Tac1 (tachykinin, precursor 1)
- Ppp2r1a (protein phosphatase 2 scaffold subunit A alpha)
- Scg5 (secretogranin V)
- Ptov1 (PTOV1, extended AT-hook containing adaptor protein)
- Ptgds (prostaglandin D2 synthase)
- Slc12a5 (solute carrier family 12 member 5)
- Slc32a1 (solute carrier family 32 member 1)
- Ptp4a1 (protein tyrosine phosphatase 4A1)
- AA894207
- Tspan3 (tetraspanin 3)
- Cycs (cytochrome c, somatic)
- Snrnp70 (small nuclear ribonucleoprotein U1 subunit 70)
- Tmem47 (transmembrane protein 47)
- Rps11 (ribosomal protein S11)
- AA891881
- Fth1 (ferritin heavy chain 1)
- Eef1a1l1 (eukaryotic translation elongation factor 1 alpha 1 like 1)
- Nnat (neuronatin)
- Gstm1 (glutathione S-transferase mu 1)
- Scd (stearoyl-CoA desaturase)
- Hsp90aa1 (heat shock protein 90 alpha family class A member 1)
- Sdcbp (syndecan binding protein)
- Srpk2 (SRSF protein kinase 2)
- Tuba1a (tubulin, alpha 1A)
- Cox7a2 (cytochrome c oxidase subunit 7A2)
- Hsp90ab1 (heat shock protein 90 alpha family class B member 1)
- Ywhae (tyrosine 3-monooxygenase/tryptophan 5-monooxygenase activation protein, epsilon)
- Lep (leptin)
- Rpl30 (ribosomal protein L30)
- Atp5mc2 (ATP synthase membrane subunit c locus 2)
- Dnaja1 (DnaJ heat shock protein family (Hsp40) member A1)
- Ctss (cathepsin S)
- Cyb5r3 (cytochrome b5 reductase 3)
- Pfkp (phosphofructokinase, platelet)
- Ntsr2 (neurotensin receptor 2)
- Tmed10 (transmembrane p24 trafficking protein 10)
- Fkbp1a (FKBP prolyl isomerase 1A)
- Hsph1 (heat shock protein family H (Hsp110) member 1)

Gene set: estradiol rattus norvegicus gpl85 gds2311 chdir
Study: GDS2311
